Organism: Homo sapiens
Source: Harmonizome dataset LINCS L1000 CMAP Signatures of Differentially Expressed Genes for Small Molecules
Set type: small molecule perturbation
Association: gene-small molecule associations by differential expression of gene following small molecule perturbation
Measurement: gene expression by L1000 assay

Increased expression (66):
- IL1R2 (interleukin 1 receptor type 2)
- SLC4A4 (solute carrier family 4 member 4)
- RGS1 (regulator of G protein signaling 1)
- DDIT4 (DNA damage inducible transcript 4)
- GCLM (glutamate-cysteine ligase modifier subunit)
- S100A2 (S100 calcium binding protein A2)
- ABHD4 (abhydrolase domain containing 4, N-acyl phospholipase B)
- CRYAB (crystallin alpha B)
- EFEMP1 (EGF-like fibulin extracellular matrix protein 1)
- BAG3 (BAG cochaperone 3)
- HSPB1 (heat shock protein family B (small) member 1)
- IGLV3-19 (immunoglobulin lambda variable 3-19)
- SYNM (synemin)
- HSPA1A (heat shock protein family A (Hsp70) member 1A)
- MAFF (MAF bZIP transcription factor F)
- NQO1 (NAD(P)H quinone dehydrogenase 1)
- G6PD (glucose-6-phosphate dehydrogenase)
- TXN (thioredoxin)
- UCHL1 (ubiquitin C-terminal hydrolase L1)
- HSP90AB1 (heat shock protein 90 alpha family class B member 1)
- PYROXD1 (pyridine nucleotide-disulphide oxidoreductase domain 1)
- HOPX (HOP homeobox)
- SELL (selectin L)
- PRAME (PRAME nuclear receptor transcriptional regulator)
- CHI3L1 (chitinase 3 like 1)
- SLC7A11 (solute carrier family 7 member 11)
- IGKV1-5 (immunoglobulin kappa variable 1-5)
- CCL5 (C-C motif chemokine ligand 5)
- CBS (cystathionine beta-synthase)
- PXMP2 (peroxisomal membrane protein 2)
- RPL38 (ribosomal protein L38)
- AKR1C3 (aldo-keto reductase family 1 member C3)
- SRGN (serglycin)
- P3H2 (prolyl 3-hydroxylase 2)
- SMAD6 (SMAD family member 6)
- ME1 (malic enzyme 1)
- TSC22D3 (TSC22 domain family member 3)
- IGLV2-23 (immunoglobulin lambda variable 2-23)
- CSRP1 (cysteine and glycine rich protein 1)
- HMOX1 (heme oxygenase 1)
- MAB21L2 (mab-21 like 2)
- AKR1C1 (aldo-keto reductase family 1 member C1)
- CHAC1 (ChaC glutathione specific gamma-glutamylcyclotransferase 1)
- LAMP3 (lysosome associated membrane protein 3)
- KRT17 (keratin 17)
- PIR (pirin)
- PSAT1 (phosphoserine aminotransferase 1)
- 1060P11.3
- CTH (cystathionine gamma-lyase)
- NUPR1 (nuclear protein 1, transcriptional regulator)
- ATF4 (activating transcription factor 4)
- DNAJB1 (DnaJ heat shock protein family (Hsp40) member B1)
- IGHM (immunoglobulin heavy constant mu)
- ASNS (asparagine synthetase (glutamine-hydrolyzing))
- DEPP1 (DEPP autophagy regulator 1)
- IGLJ3 (immunoglobulin lambda joining 3)
- GSTP1 (glutathione S-transferase pi 1)
- NEB (nebulin)
- NPR3 (natriuretic peptide receptor 3)
- TM4SF1 (transmembrane 4 L six family member 1)
- EIF1 (eukaryotic translation initiation factor 1)
- TRIB3 (tribbles pseudokinase 3)
- CSF2RB (colony stimulating factor 2 receptor subunit beta)
- AKR1B1 (aldo-keto reductase family 1 member B)
- IGL (immunoglobulin lambda locus)
- ANXA2 (annexin A2)

Decreased expression (69):
DPYSL2, AREG, DICER1, CCNE2, DPYSL3, DUSP7, RBM38, PPP3CA, CD200, BAD, CBFA2T3, TIMM9, ALDOA, PAX5, S100P, CUTA, BBX, TMEM158, DLK1, SLC5A6, SERPINA1, HLA-DPA1, MARCKSL1, MAP7, ALB,
IFITM1, DNAJC12, TGFBR2, ZBED2, F2RL1, DPM3, TACSTD2, CLIC4, MTF2, LRRC15, LOC100505650, SPTSSA, MCF2L, RRAGD, ARHGAP29, IRS1, CPE, HIPK1, POLR2I, PDP1, KRT23, LMNA, APOD, SUCLG2, EPHA3,
KLF4, COL10A1, METRN, CRIP1, BIK, DCLK1, FST, GUCY1A1, TPPP3, DAB2, PDLIM1, CLDN3, ATF1, ENPP1, FAP, SELENOP, CLMN, CAMK2N1, PXDN

Gene list: BRD-K61033289_15-Deoxy-?12,14-prostaglandin J2_WSUDLCL2_6.0_h_10.0_um
